TAK-875
Homo sapiens, Harmonizome dataset DeepCoverMOA Drug Mechanisms of Action

Link: https://pubchem.ncbi.nlm.nih.gov/compound/24857286
Set type: drug perturbation
Association: gene-small molecule associations by differential expression of gene following small molecule perturbation
Measurement: protein expression by mass spectrometry

High expression (97):
MYT1, TTN, ADPRH, NAP1L1, NEK4, TSTD1, BLTP1, STK40, ANK2, CHPF, ALPK3, SBNO2, PLOD2, SLC26A2, LRRC45, PUM1, TINF2, ARFIP1, TMEM64, ITGAM, VMA12, COX5A, KMT2B, UBXN8, ARL6IP6,
TPM4, ETV6, ATP5PF, NTHL1, SGPP1, SUMO2, TMSB10, VMA22, POLR1H, CKS2, PRR14L, CROCC2, MDM4, H2AC18, NDEL1, COMMD9, PSAP, KDM3A, SIRT2, H1-5, PET117, CMC1, TMEM200A, TRIM7, ADGRF1,
KLHL11, RNF139, RAB38, RPGRIP1L, RBX1, TMEM39A, CCHCR1, ZNF395, TMEM87B, CREG1, SHFL, SENP7, SLC39A11, RAB30, PPHLN1, RPL35, PIP, MCFD2, JPT1, SCAP, HMGN4, TPM3, CCNF, MRPL12, DISP2,
ALG5, GM2A, TLE1, THSD4, BAIAP2, NDE1, CALM2, CASP9, TBC1D14, PFDN1, ZYX, TPM2, EIF2B4, SP100, SOX4, MKS1, COX16, DBN1, IGFN1, HLA-F, TIMCC, COX5B

Low expression (100):
SERPINE1, TCAIM, PYGM, GFOD2, RNF220, SERPINI1, PROS1, MAF1, EEF1A1, CCSER1, TCTN3, TENM2, GREB1, RAD54L, RIMOC1, ANKRD26, RHOD, BAG1, COPS7B, MOB3A, FAT2, SON, ATP2A1, ABCA7, BANF1,
PRX, PAXIP1, RIPK4, SLC25A21, DLG2, ARL6, LYST, TXNDC15, CRABP2, SGCE, LAGE3, SUPT3H, MAU2, MAFK, RNF14, ZNF316, RAB12, ZNF460, EAPP, ENDOV, EXT1, RBM4B, PXDN, TRAF3IP2, SLC35B1,
ZFP36L2, CYP4F22, AGPAT4, FBXL3, EPHA1, CDKN3, FAM171A1, SHB, SPPL2B, RPS26P11, FHL3, COL17A1, MAGEA6, GPR107, POP5, ABRAXAS2, ZNF317, WDR25, RHOB, MIGA2, NAA80, NPEPL1, MAPK14, HLA-E, TGFBR1,
AEN, CDK18, NDFIP1, KIF27, MUS81, GPX4, ITPRIP, EEIG1, KCTD5, CCDC77, SEMA7A, GBA2, KCNK1, ESAM, PLEKHA6, H3C1, CRBN, GSDME, MNT, ZNF600, GXYLT1, ELAC1, NR2F2, PTDSS1, DFFB
